Organism: Homo sapiens
Source: Enrichr library LINCS L1000 Chem Pert
Set type: genes differentially expressed after treatment with a drug or compound
Resource: https://clue.io/

Up-regulated or higher (118):
- ABHD6 (abhydrolase domain containing 6, acylglycerol lipase)
- ADCYAP1 (adenylate cyclase activating polypeptide 1)
- ADGRG1 (adhesion G protein-coupled receptor G1)
- ALMS1 (ALMS1 centrosome and basal body associated protein)
- APLNR (apelin receptor)
- APOOL (apolipoprotein O like)
- ARG1 (arginase 1)
- BAG3 (BAG cochaperone 3)
- BCL7C (BAF chromatin remodeling complex subunit BCL7C)
- BTF3P11 (basic transcription factor 3 pseudogene 11)
- C1QA (complement C1q A chain)
- C1QB (complement C1q B chain)
- CALCRL (calcitonin receptor like receptor)
- CCDC30 (coiled-coil domain containing 30)
- CCND2 (cyclin D2)
- CD4 (CD4 molecule)
- CD80 (CD80 molecule)
- CDV3 (CDV3 homolog)
- CEP76 (centrosomal protein 76)
- CFH (complement factor H)
- CLCNKB (chloride voltage-gated channel Kb)
- CPD (carboxypeptidase D)
- CPSF4 (cleavage and polyadenylation specific factor 4)
- CRBN (cereblon)
- CXCR4 (C-X-C motif chemokine receptor 4)
- CYP2A7P1 (cytochrome P450 family 2 subfamily A member 7 pseudogene 1)
- DECR2 (2,4-dienoyl-CoA reductase 2)
- DLD (dihydrolipoamide dehydrogenase)
- DUSP11 (dual specificity phosphatase 11)
- DYNC1LI2 (dynein cytoplasmic 1 light intermediate chain 2)
- DYSF (dysferlin)
- EI24 (EI24 autophagy associated transmembrane protein)
- EIF4G3 (eukaryotic translation initiation factor 4 gamma 3)
- F3 (coagulation factor III, tissue factor)
- FCHO1 (FCH and mu domain containing endocytic adaptor 1)
- FERMT2 (FERM domain containing kindlin 2)
- GABPB1 (GA binding protein transcription factor subunit beta 1)
- GNAI1 (G protein subunit alpha i1)
- GNAI3 (G protein subunit alpha i3)
- H2BC4 (H2B clustered histone 4)
- HAUS5 (HAUS augmin like complex subunit 5)
- HUNK (hormonally up-regulated Neu-associated kinase)
- IGHM (immunoglobulin heavy constant mu)
- IGKC (immunoglobulin kappa constant)
- IL6ST (interleukin 6 cytokine family signal transducer)
- ING1 (inhibitor of growth family member 1)
- INTS9 (integrator complex subunit 9)
- IPPK (inositol-pentakisphosphate 2-kinase)
- IQGAP1 (IQ motif containing GTPase activating protein 1)
- ITGA2 (integrin subunit alpha 2)
- ITGA8 (integrin subunit alpha 8)
- ITGB1BP1 (integrin subunit beta 1 binding protein 1)
- KCNK5 (potassium two pore domain channel subfamily K member 5)
- KDM3A (lysine demethylase 3A)
- KIR3DL1 (killer cell immunoglobulin like receptor, three Ig domains and long cytoplasmic tail 1)
- KLHL27 (kelch like family member 27)
- KLHL9 (kelch like family member 9)
- KRIT1 (KRIT1 ankyrin repeat containing)
- LAPTM4A (lysosomal protein transmembrane 4 alpha)
- LARP1 (La ribonucleoprotein 1, translational regulator)
- LETM1 (leucine zipper and EF-hand containing transmembrane protein 1)
- LOXL2 (lysyl oxidase like 2)
- LRPAP1 (LDL receptor related protein associated protein 1)
- LY75 (lymphocyte antigen 75)
- MACIR (macrophage immunometabolism regulator)
- MAN2B1 (mannosidase alpha class 2B member 1)
- MAPK1IP1L (mitogen-activated protein kinase 1 interacting protein 1 like)
- MARS1 (methionyl-tRNA synthetase 1)
- MCOLN1 (mucolipin TRP cation channel 1)
- MOG (myelin oligodendrocyte glycoprotein)
- MRM2 (mitochondrial rRNA methyltransferase 2)
- MTF2 (metal response element binding transcription factor 2)
- MYCBP2 (MYC binding protein 2)
- NEU2 (neuraminidase 2)
- NFIB (nuclear factor I B)
- NFYA (nuclear transcription factor Y subunit alpha)
- NPR2 (natriuretic peptide receptor 2)
- NRXN2 (neurexin 2)
- NSDHL (NAD(P) dependent 3-beta-hydroxysteroid dehydrogenase NSDHL)
- OR10J1 (olfactory receptor family 10 subfamily J member 1)
- ORC1 (origin recognition complex subunit 1)
- P2RY13 (purinergic receptor P2Y13)
- PAN2 (poly(A) specific ribonuclease subunit PAN2)
- PCBD1 (pterin-4 alpha-carbinolamine dehydratase 1)
- PEBP1 (phosphatidylethanolamine binding protein 1)
- PID1 (phosphotyrosine interaction domain containing 1)
- PLA2G2E (phospholipase A2 group IIE)
- PNP (purine nucleoside phosphorylase)
- POLR2I (RNA polymerase II subunit I)
- PRKG1 (protein kinase cGMP-dependent 1)
- PRNP (prion protein (Kanno blood group))
- PSORS1C2 (psoriasis susceptibility 1 candidate 2)
- RAD50 (RAD50 double strand break repair protein)
- RB1 (RB transcriptional corepressor 1)
- RBM48 (RNA binding motif protein 48)
- RBPMS (RNA binding protein, mRNA processing factor)
- SNX11 (sorting nexin 11)
- SPICE1 (spindle and centriole associated protein 1)
- SRCAP (Snf2 related CREBBP activator protein)
- TAF11 (TATA-box binding protein associated factor 11)
- TAF1A (TATA-box binding protein associated factor, RNA polymerase I subunit A)
- TBC1D1 (TBC1 domain family member 1)
- TCTA (T cell leukemia translocation altered)
- TCTN1 (tectonic family member 1)
- TDRD3 (tudor domain containing 3)
- TGFB3 (transforming growth factor beta 3)
- TGFBR2 (transforming growth factor beta receptor 2)
- TIMM44 (translocase of inner mitochondrial membrane 44)
- TJAP1 (tight junction associated protein 1)
- TLK2 (tousled like kinase 2)
- TNFAIP8 (TNF alpha induced protein 8)
- TXNRD1 (thioredoxin reductase 1)
- UBR7 (ubiquitin protein ligase E3 component n-recognin 7)
- VHL (von Hippel-Lindau tumor suppressor)
- WSB1 (WD repeat and SOCS box containing 1)
- XPNPEP1 (X-prolyl aminopeptidase 1)
- YME1L1 (YME1 like 1 ATPase)
- ZKSCAN4 (zinc finger with KRAB and SCAN domains 4)

Down-regulated or lower (63):
- DDX19A (DEAD-box helicase 19A)
- ABCC3 (ATP binding cassette subfamily C member 3)
- ACSBG1 (acyl-CoA synthetase bubblegum family member 1)
- DEPDC5 (DEP domain containing 5, GATOR1 subcomplex subunit)
- CLEC11A (C-type lectin domain containing 11A)
- ATXN3 (ataxin 3)
- ADM (adrenomedullin)
- CCDC40 (coiled-coil domain 40 molecular ruler complex subunit)
- ARL2BP (ARF like GTPase 2 binding protein)
- NOL3 (nucleolar protein 3)
- ADCY2 (adenylate cyclase 2)
- AURKA (aurora kinase A)
- DPYD (dihydropyrimidine dehydrogenase)
- RASGRF1 (Ras protein specific guanine nucleotide releasing factor 1)
- ADAM17 (ADAM metallopeptidase domain 17)
- FLOT1 (flotillin 1)
- PRKD2 (protein kinase D2)
- CA14 (carbonic anhydrase 14)
- PUM2 (pumilio RNA binding family member 2)
- ADSS2 (adenylosuccinate synthase 2)
- HFE (homeostatic iron regulator)
- TNFRSF4 (TNF receptor superfamily member 4)
- HNRNPL (heterogeneous nuclear ribonucleoprotein L)
- BABAM2 (BRISC and BRCA1 A complex member 2)
- ATP2C1 (ATPase secretory pathway Ca2+ transporting 1)
- CENPM (centromere protein M)
- HDGFL3 (HDGF like 3)
- GOLGB1 (golgin B1)
- RFNG (RFNG O-fucosylpeptide 3-beta-N-acetylglucosaminyltransferase)
- DCPS (decapping enzyme, scavenger)
- ATAD3A (ATPase family AAA domain containing 3A)
- CALCB (calcitonin related polypeptide beta)
- ART3 (ADP-ribosyltransferase 3 (inactive))
- HCG4 (HLA complex group 4)
- ATP6V1E1 (ATPase H+ transporting V1 subunit E1)
- ATP2B1 (ATPase plasma membrane Ca2+ transporting 1)
- CLDN7 (claudin 7)
- HOXA6 (homeobox A6)
- PPIG (peptidylprolyl isomerase G)
- CCDC33 (coiled-coil domain containing 33)
- ASAP3 (ArfGAP with SH3 domain, ankyrin repeat and PH domain 3)
- EPHA7 (EPH receptor A7)
- YJU2 (YJU2 splicing factor homolog)
- SKIC2 (SKI2 subunit of superkiller complex)
- H4C6 (H4 clustered histone 6)
- PPP1R17 (protein phosphatase 1 regulatory subunit 17)
- CSNK2A1 (casein kinase 2 alpha 1)
- CSPG4 (chondroitin sulfate proteoglycan 4)
- BNC2 (basonuclin zinc finger protein 2)
- GATA3 (GATA binding protein 3)
- FAM215A (family with sequence similarity 215 member A)
- RUSF1 (RUS family member 1)
- WDR83OS (WD repeat domain 83 opposite strand)
- AP1M2 (adaptor related protein complex 1 subunit mu 2)
- CHRNG (cholinergic receptor nicotinic gamma subunit)
- RAB15 (RAB15, member RAS oncogene family)
- CRB1 (crumbs cell polarity complex component 1)
- SOX4 (SRY-box transcription factor 4)
- HCN2 (hyperpolarization activated cyclic nucleotide gated potassium and sodium channel 2)
- HPCAL4 (hippocalcin like 4)
- AQP1 (aquaporin 1 (Colton blood group))
- CREBZF (CREB/ATF bZIP transcription factor)
- PSMC6 (proteasome 26S subunit, ATPase 6)

Set: CPC004 HCC515 24H-gm6001-10.0
